Organism: Homo sapiens
Source: Harmonizome dataset CMAP Signatures of Differentially Expressed Genes for Small Molecules
Set type: small molecule perturbation
Association: gene-small molecule associations by differential expression of gene following small molecule perturbation
Measurement: gene expression by microarray

Increased expression (100):
CDKN1C, MS4A1, FPR1, CCL22, CFLAR, DOCK4, CHRNA3, PILRA, GALC, SDC2, EFR3B, FAM131A, FBLN1, IL10RA, SH2D2A, SERPINA5, KYNU, SAT1, OSM, NT5E, RASAL2, ABCA1, PRKAR1A, APLP2, BRF1,
DNAH17, HMGB3, ID3, TNFAIP1, AKAP6, PLK3, FTH1P5, FBXO31, CD38, CREM, SLC16A10, FOS, PHLDB1, SGK1, TNFRSF21, AREG, DUSP4, ZFYVE9, SLC2A8, AXL, ZNF710, CACNA1I, IGFBP4, TNFSF14, ARL4C,
EPB41L3, ADGRG3, SIGLEC9, CD86, MCAM, TRPS1, PID1, AKAP13, SIPA1L1, GPR183, MX2, GNG11, TREM2, PLSCR1, EML2, FADS3, AVPI1, TBC1D2, OLR1, THBS1, TFPI, COL4A2, GRAMD1B, SHMT1, ACKR5,
ROCK2, HLA-DRA, SH3TC1, PDE4B, ENTPD7, PDE4DIP, TAF6L, PDE4D, GPR65, CAT, OAZ3, CHN2, FTH1, LIF, GABARAPL1, NR4A3, NR4A2, CSGALNACT1, LILRB2, ISG20, PPFIBP1, SAFB, CCL20, HOXA1, PRKAG2

Decreased expression (99):
- NFE2L3 (NFE2 like bZIP transcription factor 3)
- CHST12 (carbohydrate sulfotransferase 12)
- TSC22D4 (TSC22 domain family member 4)
- DGKG (diacylglycerol kinase gamma)
- LIME1 (Lck interacting transmembrane adaptor 1)
- NT5C (5', 3'-nucleotidase, cytosolic)
- H2AC13 (H2A clustered histone 13)
- TMEM53 (transmembrane protein 53)
- AGBL5 (AGBL carboxypeptidase 5)
- IL2 (interleukin 2)
- IL3RA (interleukin 3 receptor subunit alpha)
- DNAJA4 (DnaJ heat shock protein family (Hsp40) member A4)
- UPK3A (uroplakin 3A)
- SNHG20 (small nucleolar RNA host gene 20)
- OR7E156P (olfactory receptor family 7 subfamily E member 156 pseudogene)
- NEUROD4 (neuronal differentiation 4)
- SLC38A12 (solute carrier family 38 member 12)
- ARMC6 (armadillo repeat containing 6)
- OVGP1 (oviductal glycoprotein 1)
- SURF2 (surfeit 2)
- FAAP100 (FA core complex associated protein 100)
- TIMM13 (translocase of inner mitochondrial membrane 13)
- TMOD3 (tropomodulin 3)
- GABRA2 (gamma-aminobutyric acid type A receptor subunit alpha2)
- EMILIN2 (elastin microfibril interfacer 2)
- HEMK2 (HemK methyltransferase 2, ETF1 glutamine and histone H4 lysine)
- ARL15 (ARF like GTPase 15)
- PDGFRL (platelet derived growth factor receptor like)
- THEM6 (thioesterase superfamily member 6)
- ANKRD40 (ankyrin repeat domain 40)
- CDKL3 (cyclin dependent kinase like 3)
- NTSR1 (neurotensin receptor 1)
- FCGR1A (Fc gamma receptor Ia)
- DDX31 (DEAD-box helicase 31)
- ZNF493 (zinc finger protein 493)
- PEX26 (peroxisomal biogenesis factor 26)
- SGCG (sarcoglycan gamma)
- LRRK1 (leucine rich repeat kinase 1)
- SV2A (synaptic vesicle glycoprotein 2A)
- HTR2B (5-hydroxytryptamine receptor 2B)
- TTLL1 (TTL family tubulin polyglutamylase complex subunit L1)
- RTL8A (retrotransposon Gag like 8A)
- LPAR4 (lysophosphatidic acid receptor 4)
- LNPEP (leucyl and cystinyl aminopeptidase)
- RCAN3 (regulator of calcineurin 3)
- CA2 (carbonic anhydrase 2)
- GPR27 (G protein-coupled receptor 27)
- GNB1L (G protein subunit beta 1 like)
- BANK1 (B cell scaffold protein with ankyrin repeats 1)
- TUFT1 (tuftelin 1)
- WDR62 (WD repeat domain 62)
- PTPRS (protein tyrosine phosphatase receptor type S)
- VEGFC (vascular endothelial growth factor C)
- RRAS (RAS related)
- CAMK4 (calcium/calmodulin dependent protein kinase IV)
- RNPEPL1 (arginyl aminopeptidase like 1)
- PDE12 (phosphodiesterase 12)
- HAMP (hepcidin antimicrobial peptide)
- EMID1 (EMI domain containing 1)
- PFAS (phosphoribosylformylglycinamidine synthase)
- TMEM254 (transmembrane protein 254)
- CCDC86 (coiled-coil domain containing 86)
- TWNK (twinkle mtDNA helicase)
- PIEZO1 (piezo type mechanosensitive ion channel component 1 (Er blood group))
- FLT4 (fms related receptor tyrosine kinase 4)
- SLC39A14 (solute carrier family 39 member 14)
- GALK1 (galactokinase 1)
- TASOR2 (transcription activation suppressor family member 2)
- FAM204A (family with sequence similarity 204 member A)
- SPACA9 (sperm acrosome associated 9)
- SIGMAR1 (sigma receptor chaperone 1)
- ENAH (ENAH actin regulator)
- LZTS3 (leucine zipper tumor suppressor family member 3)
- DDN (dendrin)
- COQ6 (coenzyme Q6, monooxygenase)
- SETD1A (SET domain containing 1A, histone lysine methyltransferase)
- WDR3 (WD repeat domain 3)
- DSPP (dentin sialophosphoprotein)
- DEAF1 (DEAF1 transcription factor)
- ZNF134 (zinc finger protein 134)
- TAGLN (transgelin)
- LOC257152
- EEF2KMT (eukaryotic elongation factor 2 lysine methyltransferase)
- ZNF428 (zinc finger protein 428)
- RRP9 (ribosomal RNA processing 9, U3 small nucleolar RNA binding protein)
- WDR43 (WD repeat domain 43)
- OLFML2A (olfactomedin like 2A)
- MYBPH (myosin binding protein H)
- GRIP2 (glutamate receptor interacting protein 2)
- MAPK10 (mitogen-activated protein kinase 10)
- PRDM13 (PR/SET domain 13)
- ZDHHC14 (zDHHC palmitoyltransferase 14)
- ERN2 (endoplasmic reticulum to nucleus signaling 2)
- ZNRD2 (zinc ribbon domain containing 2)
- BSPRY (B-box and SPRY domain containing)
- RECQL4 (RecQ like helicase 4)
- RPP25 (ribonuclease P/MRP subunit p25)
- PDGFD (platelet derived growth factor D)
- KLHL21 (kelch like family member 21)

Gene set: dinoprost-2446
